# CRCGN017_MCF10A.WT.HP_24H:D13

Organism: Homo sapiens
Source: Harmonizome dataset Carcinogenome Chemical Perturbation Carcinogenicity Signatures
Set type: small molecule perturbation
Association: gene-small molecule perturbation associations by differential expression of gene following small molecule perturbation
Measurement: gene expression by L1000 assay

galangin with tcdd perturbation at 24 h in MCF10A.WT.HP (Carcinogenome)

Increased expression (13):
- MAPKAPK5 (MAPK activated protein kinase 5)
- ABCC5 (ATP binding cassette subfamily C member 5)
- SLC37A4 (solute carrier family 37 member 4)
- PTGS2 (prostaglandin-endoperoxide synthase 2)
- CCL2 (C-C motif chemokine ligand 2)
- NFATC3 (nuclear factor of activated T cells 3)
- MAP2K5 (mitogen-activated protein kinase kinase 5)
- DVL3 (dishevelled segment polarity protein 3)
- ZNF672 (zinc finger protein 672)
- HMGA2 (high mobility group AT-hook 2)
- GALNT12 (polypeptide N-acetylgalactosaminyltransferase 12)
- IVNS1ABP (influenza virus NS1A binding protein)
- ACIN1 (apoptotic chromatin condensation inducer 1)

Decreased expression (21):
- DHRS7 (dehydrogenase/reductase 7)
- MAPK13 (mitogen-activated protein kinase 13)
- TXNDC9 (thioredoxin domain containing 9)
- TRAPPC3 (trafficking protein particle complex subunit 3)
- KRT14 (keratin 14)
- TKT (transketolase)
- PSMD4 (proteasome 26S subunit ubiquitin receptor, non-ATPase 4)
- SLC7A5 (solute carrier family 7 member 5)
- RRAGC (Ras related GTP binding C)
- TMEM127 (transmembrane protein 127)
- HS2ST1 (heparan sulfate 2-O-sulfotransferase 1)
- PSMB4 (proteasome 20S subunit beta 4)
- CBFA2T3 (CBFA2/RUNX1 partner transcriptional co-repressor 3)
- RNF25 (ring finger protein 25)
- COX5B (cytochrome c oxidase subunit 5B)
- PTK7 (protein tyrosine kinase 7 (inactive))
- MMADHC (metabolism of cobalamin associated D)
- CYTH2 (cytohesin 2)
- SMPDL3B (sphingomyelin phosphodiesterase acid like 3B)
- SLC67A2 (solute carrier family 67 member 2)
- SPCS2 (signal peptidase complex subunit 2)
